GSE173810_4_v_6_igf2_mouse
Mus musculus (genes given as human orthologs), Harmonizome dataset RummaGEO Gene Perturbation Signatures

wt eb rna seq esc derived embryoid bodies time day 3 type cell line wild vs igf2 ko eb day6 rna seq esc derived embryoid bodies time day 6 type cell line / (RummaGEO, )

Study: GSE173810
Link: https://rummageo.com/term-search?q=GSE173810
Set type: gene perturbation
Association: gene-gene perturbation associations by differential expression of genes across RNA-seq samples from NCBI GEO
Measurement: gene expression by RNA-seq

Increased expression (336):
HNRNPH3, NEIL3, MAP3K13, MPDZ, ARL2BP, SLC25A4, ARHGAP45, GADD45B, ZNF474, PRSS8, THTPA, PRNP, NPEPPS, STIMATE, GKN2, JCAD, ST8SIA2, CBY3, ANKRD66, FBXL20, TPM2, EPHB1, TACSTD2, MRPL45, ANKRD10,
VASH2, RHOC, ADAMTS1, CSRP2, MSN, VSX1, FEZF1, ZMYND11, DLG1, ARHGAP29, LPGAT1, TNFAIP2, DAGLB, LEPROTL1, SLC2A1, TKT, GPAT4, NAXD, CBFB, DBNDD2, MUC2, WDR83OS, CEP44, KLHL2, WWC2,
INAFM2, CMTM7, LRRC32, TEAD3, RAB4A, ADRB3, SFRP1, TUBB4A, SHISA2, SHISAL1, FGFR1, DENND6A, COL1A1, PLCD1, FHOD1, LASP1, CAMK2N1, NUAK2, NFKBIA, PARD6B, AP1S1, TRIM47, KLF10, SPARC, CCDC184,
RIGI, PRAG1, MICAL2, MAP3K5, CTSZ, TRPC6, SLC39A8, TUBGCP3, ERICH1, UFSP2, IER5L, JSRP1, TNNT1, PLD5, TACC3, ARMH1, SH3RF1, C1orf226, SNX25, DCTD, POLK, SLC7A6, MED1, PALLD, LATS2,
AMIGO1, DAPK3, C1orf21, TYRO3, STAT6, ZFP36, SH3BP5, BTG3, RYK, FGFR3, PLA2R1, PPP1R2, SGCE, HILPDA, SCRN2, NKX2-2, RTN4RL2, HGSNAT, ATP2B4, PRR36, IGFBP5, BCAM, B2M, DDR1, TMED3,
WNT1, SEZ6, CCDC15, SYNJ2, DZIP1L, JUNB, COL1A2, NHERF2, CMTM8, SERPINE2, STXBP2, KLHL26, PLA2G15, THBS2, LFNG, NNAT, CFAP97, RTKN, CRYAB, ITIH5, NET1, CWC25, SOCS1, GNG12, RWDD4,
NT5DC2, GREM1, ITGB3, GRB7, THSD7A, LTBP1, CASP8, TCF25, XAB2, CHST1, NAB2, NPTN, SOCS7, PCBP4, STC2, MUC1, CLU, BIN1, EAF1, STBD1, STARD4, B4GALNT1, MGMT, THAP11, WNT9A,
TUSC3, NTS, RASA3, LMX1B, EFNA5, PRKCD, CFAP20, CPE, CCDC112, RRAD, SYNE2, USP53, ITGB5, KBTBD11, UBE2I, POMT2, COLEC12, RASSF7, ERBB2, KCTD16, ATP1B3, TRIM10, BCL2L11, EN1, CDKN2AIP,
ERI1, MRPL10, PANK4, CDC16, CHST14, OSBPL7, JUND, PPP1R16B, TNFAIP8, PBRM1, NEK3, GALNT7, VEGFC, CYLD, ARF4, HSPA12A, CDH22, PBX4, WFDC2, LRRC1, HEPACAM, BAP1, SYNPO2L, RNF170, PARVA,
ZBTB16, PIMREG, FGFR2, KCNAB3, FOXD4, WNT4, CLCN3, SCOC, PHF7, EPOR, ARGLU1, RPS6KA4, SLC50A1, ZNF248, PRR7, ERC2, NCALD, SPTLC2, CD9, PLCE1, FYRD1, CLDN3, PIM3, NLRP3, STX6,
RFXAP, PCOLCE, SLC41A1, PNPO, MYL3, DDAH1, IGFBP2, IVNS1ABP, PPP1R9B, PTPRM, SMYD1, RGL3, MPZL1, CDK5RAP3, DPYSL2, S1PR3, ACTR8, SOX9, ITPRIP, CCDC175, IRF2BP2, GIPC1, ARHGAP23, MAU2, MAPK11,
GTF2E2, RNF166, CRISPLD1, SSC5D, TBKBP1, CERS4, TMEM181, FCMR, RASSF4, SHCBP1, SAP30, SPEG, YPEL5, CLN8, PLAGL1, SEL1L3, AIG1, AKR1E2, PRDX2, AXL, IFT43, LRRC42, ENO3, TIGIT, ROBO2,
DGUOK, ING2, NINJ1, DCUN1D2, TTC9, PARVB, PRR5L, FABP5, PCM1, LRRC8B, UPF3A, ANXA9, LIF, CITED4, CNOT7, SYT7, LONRF1, MXRA7, BRF2, TECR, SERPINE1, OLFML1, ITGB1, BRI3BP, THBS1,
SGCA, SHD, VSIR, ERLIN2, IQGAP1, CALD1, NEFM, SOCS3, PENK, MRI1, CUL4A

Decreased expression (164):
DEGS1, ETV1, KCND2, ZNF148, PLXNC1, DAZL, TMEM120A, ABHD3, TEX50, OPTN, NLN, ARL8B, UBE2D2, HS6ST3, ARHGAP9, TDRD12, CAPSL, PALD1, PLS1, LYPD1, PRKAA1, C16orf54, RBM10, DND1, REV3L,
ZMYND12, IVD, TBC1D13, ATP7B, MBNL2, PURA, POU4F1, CIMAP2, SPRY2, MSL3, ELOA, SLC30A1, KYAT3, NUGGC, DECR2, IL6, HOXA5, ERN1, PID1, TESK2, KIFAP3, HM13, ZBTB14, IL10, TOR3A,
CDKN1C, DPM2, LMBR1, TMEM26, EVI5, SLC23A2, SHC4, CYB5R1, CXCR2, DNAJC3, ICA1L, DNASE1, CRIPTO, AKAP9, DEF6, AJM1, VWA8, YPEL1, ODAD1, NRCAM, GRM6, KCTD3, MMEL1, KDM5A, LARP4B,
MAP3K15, ZMYM4, MORC1, PINK1, ZNRF4, TIMP4, DCLRE1C, CNPY1, WNT8A, MYCBP2, HSD17B2, MMAB, KIFBP, GPALPP1, IPO5, SNORC, USP9X, IL17RD, IL17D, ZBTB8B, KMT5B, PTGES2, BTD, MKX, ITGA2,
MINDY1, SPAAR, ZFP42, SNAP29, HES6, RSPH4A, COA7, EPC2, DBT, KCNV1, HSD17B11, CWH43, C19orf85, TRPS1, IRAG2, BLCAP, DIAPH3, GPA33, NSD1, PEX10, ITGA1, MEP1B, DDX17, CLN5, DMXL2,
FOXB1, DDX6, ADHFE1, RRP7A, RASA4, SPHKAP, TMEM220, EPHX2, DERL3, TAF9B, DCX, CRHBP, SOCS2, IL1R2, WAPL, HACD2, DNAH8, GRIK3, CHPT1, ZNF354C, CYRIA, SPICP3, BCAS1, KLHL14, SUSD1,
AAR2, ATP8B3, GRB10, UBASH3A, DMRTA1, TEX15, PRLR, BNIPL, MSRB1, KLHL11, MTMR12, PNLDC1, R3HCC1, APOC1
